Organism: Homo sapiens
Source: Enrichr library HDSigDB Human 2021
Set type: gene signatures collected for Huntington's disease research
Resource: https://www.hdinhd.org/

Genes (17):
- NANS (N-acetylneuraminate synthase)
- NPTX1 (neuronal pentraxin 1)
- FGFR1 (fibroblast growth factor receptor 1)
- PTGS1 (prostaglandin-endoperoxide synthase 1)
- CITED1 (Cbp/p300 interacting transactivator with ED-rich tail 1)
- REG1A (regenerating family member 1 alpha)
- FAM168A (family with sequence similarity 168 member A)
- ZSWIM8 (zinc finger SWIM-type containing 8)
- AP2S1 (adaptor related protein complex 2 subunit sigma 1)
- CHGB (chromogranin B)
- SCRG1 (stimulator of chondrogenesis 1)
- CPT1A (carnitine palmitoyltransferase 1A)
- LPL (lipoprotein lipase)
- REG1B (regenerating family member 1 beta)
- NECTIN3 (nectin cell adhesion molecule 3)
- NRXN3 (neurexin 3)
- SLIT1 (slit guidance ligand 1)

Gene set: CA3 Enriched Genes Compared To CA1 PMID15306126
Study: PMID:15306126
